# RITA1

Organism: Homo sapiens
Source: CM4AI KOLF21J CRISPRi Gene Perturbation Atlas, Harmonizome

Up-regulated genes (74):
ABHD8 ACSL6 AEN AKT1S1 AMACR ARHGAP29 ATG16L2 C3 CD200R1 CDC42EP4 CDH20 CRYL1 DDX39A DISP3 DMAP1 DNAJC14 DUSP3 EEF1AKMT4 EFR3A EPSTI1 FANCD2OS FKBP9 FNDC11 GLP1R HEXIM2
HNMT HRK INSL3 ITPKC KCTD17 LAMA3 LY6G5B METTL4 MNS1 MOCS1 MOCS3 ORAI2 P2RX4 PLEKHG4 PLEKHG5 POPDC3 PPM1J PRDX1 PSMA4 PSMC3 PSTPIP1 PTGES R3HCC1 RCN3 RPS2
RPS3A RPS5 SLC25A10 SMTN SPC24 SPC25 SPSB3 SPTY2D1 SYNM TAFA2 TCF24 THAP10 TMEM167A TNIP1 TOP1MT TRIM69 TSSK3 TTC23L UBE2E1 USH1C ZNF264 ZNF391 ZNF491 ZNF771
